Organism: Homo sapiens
Source: Enrichr library LINCS L1000 Chem Pert
Set type: genes differentially expressed after treatment with a drug or compound
Resource: https://clue.io/

Up-regulated or higher (49):
ATP5PF, ARHGAP28, KHDRBS3, PRY, AASS, HUS1, ZNF148, HLA-DRA, GRID2, EHD1, ACAA2, CLCNKB, INO80B, KAT7, HNRNPH3, PTPRC, UNC93B1, ADH5, APMAP, GALR2, CEP76, CD55, BEX4, PRR14, GTSE1,
IL16, HSD17B11, MVB12B, RARB, PTK2B, MAIP1, ERAP1, KIF18B, DNMT3L, CAPRIN1, BAX, CCL18, FLJ42627, PSMB5, ASRGL1, PPP1R14B, ATF1, ATP2B1, KCNK5, DDX31, C2CD5, EDA, PHKB, APOE

Down-regulated or lower (15):
- ARL1 (ARF like GTPase 1)
- CADM4 (cell adhesion molecule 4)
- CDV3 (CDV3 homolog)
- COPZ2 (coat protein complex I subunit zeta 2)
- DNAJC1 (DnaJ heat shock protein family (Hsp40) member C1)
- EED (embryonic ectoderm development)
- FGFR3 (fibroblast growth factor receptor 3)
- GABRG2 (gamma-aminobutyric acid type A receptor subunit gamma2)
- GDPD5 (glycerophosphodiester phosphodiesterase domain containing 5)
- GHRHR (growth hormone releasing hormone receptor)
- GRN (granulin precursor)
- MAPKAPK2 (MAPK activated protein kinase 2)
- SATB1 (SATB homeobox 1)
- STAT5B (signal transducer and activator of transcription 5B)
- UBE2L6 (ubiquitin conjugating enzyme E2 L6)

Gene list: CPC004 PC3 24H-triclosan-10.0
